# K562 PFI-1 10UM 24H

Organism: Homo sapiens
Source: Enrichr library Sciplex Drug Perturbation Signatures 2025
Set type: genes differentially expressed after treatment with a drug or compound
Resource: https://jaspar.elixir.no/

Up-regulated or higher (498):
AAK1, ABCA3, ABCB10, ABCB8, ABHD3, ABI1, ACAP2, ACER2, ACER3, ACLY, ACOX1, ACSL3, ACSS2, ACTG1, ACTN4, ACYP2, ADAM10, ADARB1, ADIPOR2, AFDN, AFF1, AHCYL2, AHI1, AHNAK, AKAP9,
ALS2, AMOTL1, ANAPC16, ANKRD26, ANO10, ANXA2, AP3B1, APLP2, ARB2A, ARFGAP3, ARHGAP28, ARHGEF11, ARHGEF12, ARID3B, ARIH1, ARL15, ARL6IP6, ARMC9, ARRDC4, ASCC1, ASPH, ATAD2, ATF7IP2, ATG5, ATM,
ATOSA, ATP1B3, ATP5MC2, ATP6AP2, ATP6V0A2, ATP6V1H, BCL2L1, BCL2L13, BCL6, BCL7C, BICD1, BMPR1A, BNIP3L, BPTF, BRCA1, BRI3BP, BSG, BTBD9, C2CD3, CA8, CADM2, CAP1, CAPN7, CAPRIN2, CARHSP1,
CASK, CASS4, CASTOR2, CBFA2T2, CBX5, CCDC88A, CCNI, CCSER2, CDK19, CERS6, CFAP70, CFLAR, CHD4, CHST11, CLASP2, CLASRP, CLCN3, CLIP2, CLNS1A, CLTCL1, CNNM4, CNOT2, CNOT4, COL26A1, COPE,
COX4I1, COX6A1, CPSF2, CSPP1, CTSB, CYP20A1, DCAF10, DCAKD, DDB2, DDOST, DHRS7B, DHTKD1, DMXL1, DNA2, DNAH14, DNAJC1, DOCK11, DOP1A, DOP1B, DTNBP1, DYNC2I1, EFHC1, EIF2AK1, EIF4G3, ELP2,
EML4, EMSY, ENO1, ENSA, ERP44, EVI5, EXOC2, EXOC3L2, EXOC6B, EZH2, FAM117A, FAM13B, FAM234A, FBXL20, FBXO11, FDFT1, FER, FKBP11, FLVCR1, FMNL3, FNBP1, FTH1, FTL, GAPDH, GARRE1,
GATAD2B, GDI2, GLCCI1, GLG1, GMDS, GMPR, GOLM2, GPHN, GPHRA, GPSM2, GSK3B, GTF2IRD1, GXYLT1, H1-2, H2AC6, H2BC11, H2BC4, H2BC5, H2BC8, H3C12, H3C4, H4C8, HEATR5A, HEATR5B, HECTD4,
HERC1, HERC2, HERC4, HEXB, HGSNAT, HLCS, HLTF, HOMER2, HS2ST1, HSDL1, HYCC1, ICA1, ICAM1, IDI1, IFNAR2, IFT52, IGF2R, IL6ST, INPP4A, INSIG1, INTS7, IQGAP1, ITPR1, ITPR2, ITSN1,
KCNAB2, KCNC3, KIAA0319L, KIF13B, KIF1B, KIFAP3, KIZ, KLHL18, KLHL20, KLHL22, KLHL24, KMT2C, KPNA4, KRT18, KRT8, LAPTM4B, LARP1B, LASP1, LCORL, LDHD, LIN54, LLGL2, LMBR1, LOC112694756, LRP6,
LUC7L, MACO1, MALT1, MAN1A1, MAN1A2, MAP3K14, MAP3K3, MAPK1, MAPK8, MAPKBP1, MAPRE2, MAPT, MARK3, MARK4, MBD5, MBOAT7, METTL2B, MFGE8, MFSD11, MGA, MIB1, MINK1, MLXIP, MMUT, MORC2,
MORC3, MPHOSPH9, MTHFR, MTR, MXD4, MYCBP2, MYO9A, MYO9B, NABP1, NACA, NARS2, NBEAL1, NCOA1, NCOA4, NEK1, NEK7, NFAT5, NIPBL, NMT2, NPC1, NR2C2, NSD2, NT5C3A, OFD1, OGA,
OGDH, OGG1, OPHN1, OS9, OSBPL6, OSBPL8, P2RX1, P3H1, P4HA1, PABPC1, PABPC4, PARD6B, PBRM1, PCM1, PCNT, PCYOX1, PEAK1, PHF20, PHGDH, PHTF1, PHTF2, PI4KA, PIBF1, PIK3C3, PIKFYVE,
PKM, PKNOX1, PNPLA8, POLG2, POLN, POTEF, PPFIA1, PPHLN1, PPP1CA, PPP1R21, PPP1R3A, PPP2R1B, PPP3CB, PPP6R2, PRDM2, PRIM2, PRKN, PRMT2, PRRC2C, PSPC1, PTMS, PTPN2, PTPRA, R3HDM1, RAB11FIP3,
RABEP2, RABGEF1, RAD9A, RALA, RALY, RAP1A, RASSF3, RB1CC1, RBFOX2, RBM23, RBM4, REPS1, RERE, RFX2, RHOBTB3, RNF130, RNF138, RNF144A, RNF168, RNF216, RNF34, ROCK2, RPL18, RPL28, RPL37A,
RPL5, RPLP1, RPS15, RPS2, RPS6KA5, RPS8, RRBP1, RRM2, RSPH3, RSRP1, RTF1, RTN3, SAMD8, SAMHD1, SCAF11, SCD, SCN9A, SDCCAG8, SERINC5, SERP1, SERPINA2, SERPINE1, SESN3, SFTPA2, SIK2,
SIPA1L3, SKP1, SLC12A2, SLC25A42, SLC2A1, SLC2A3, SLC30A9, SLC35E3, SLC38A12, SLC44A5, SLF1, SLF2, SMARCC1, SMC1A, SMC6, SMCHD1, SMG1, SMURF2, SNX25, SNX5, SOAT1, SORBS1, SPAG9, SPATS2, SPIDR,
SPRED1, SPTAN1, SPTBN1, SQSTM1, SS18L2, SSH2, STARD9, STAT1, STAT3, STAU2, STIM2, STK24, STK38, STX12, STXBP1, STYXL1, SWI5, TACC1, TAF12, TAF15, TAF7, TAX1BP1, TBCK, TBK1, TCAIM,
TCF7L2, TEAD1, TENM1, TENT4B, TESK2, TGFB1, THEM4, TIMP1, TMBIM6, TMEM41B, TMEM50A, TMEM65, TMX4, TOM1, TOP6BL, TP63, TPCN1, TRAPPC9, TRIM24, TRIM33, TRIM44, TRIM66, TSC1, TSGA10, TUBA1A,
TUBA1B, TUSC3, TXK, TXNIP, TYW1B, UBE2B, UBE2D2, UBE2H, UBR3, UBXN7, UFD1, UGGT2, UNK, USP34, USP40, USP9X, VIM, VPS13A, VPS13C, VPS35, VPS72, VPS8, WDR26, WDR44, WDR47,
WDR7, WDR70, WNK1, WWOX, YES1, YLPM1, YPEL1, ZBTB21, ZC3H13, ZC3H14, ZER1, ZHX3, ZKSCAN1, ZNF124, ZNF280B, ZNF346, ZNF518A, ZNF586, ZNF611, ZNF721, ZNF83, ZXDC, ZYG11B

Down-regulated or lower (499):
AARS1, AATF, ABCC4, ABHD2, ABL2, ACBD3, ACSM3, ADAMTS14, ADAMTS3, ADCY7, ADGRB3, ADGRV1, AFG2A, AGO2, AGPAT3, AIG1, AK1, ANK1, ANK3, ANKRD11, ANKRD12, ANKRD28, ANP32A, ANP32B, ANTXR2,
AP2B1, APBA2, ARHGAP11B, ARHGAP21, ARHGAP24, ARID1A, ARID1B, ARID2, ARID3A, ARID4B, ASH1L, ATG13, ATG7, ATP2B4, ATXN7L1, BACH2, BAZ1B, BCAT1, BICRAL, BLTP3A, BLVRB, BRAF, BUB1, BZW2, CALR,
CAMKMT, CAMTA1, CANX, CARD11, CBFA2T3, CCNY, CDC27, CDC42BPA, CDK5RAP2, CDK6, CDKAL1, CELF2, CFH, CHCHD3, CHD1, CHD9, CIZ1, CMC4, CMIP, CMSS1, CNKSR3, COG5, COMT, COP1, CORO2A,
COX6B1, CPEB1, CPED1, CR1L, CREBBP, CRKL, CRPPA, CTBP2, CUL5, CUX1, CYRIB, DDX10, DDX50, DDX56, DENND1B, DFFA, DHX30, DIP2B, DMD, DNAJC11, DNAJC2, DNM2, DNMT1, DOCK2, DOCK8,
DSCAM, DYNC1H1, ECPAS, EFTUD2, EIF3A, EIF4G1, EIF5AL1, ELAVL1, ELF2, ELOVL5, ELOVL6, ELP4, ENPP3, EPB41, EPS15, ERBIN, ESRRB, ETFA, EVL, EXOC4, F2RL3, FAF1, FAM13A, FAM171A1, FAM178B,
FANCD2, FANCI, FARS2, FBXL13, FBXO28, FDPS, FERMT3, FGF13, FHIT, FNBP4, FNDC3B, FOXK1, FOXP1, FUBP1, GABRE, GABRG3, GALNT5, GAN, GART, GATA1, GATAD2A, GDA, GDNF, GFPT1, GLRX3,
GLYR1, GNAQ, GNAS, GNGT1, GNPDA1, GOLGA4, GPC5, GRAP2, GRB10, GSE1, GSTO1, HBG1, HBG2, HDAC7, HDGF, HEPH, HIPK2, HM13, HNRNPU, HNRNPUL1, HSP90AB1, HSP90B1, HSPA5, HSPA9, HSPD1,
IARS1, IGF2BP2, IGF2BP3, IKBKB, INTS2, IPO7, IQGAP2, ITGA5, JAK2, JMJD1C, KANSL1, KCNH2, KCNQ5, KDM3B, KDM5B, KDM6A, KHDRBS1, KIF13A, KIF15, KIF18B, KIF20B, KIF2A, KIF4A, KLHDC10, KMT2E,
KPNB1, LAPTM5, LARP1, LARS1, LBR, LCLAT1, LDLR, LEPROT, LIMD1, LIMS1, LIN28B, LIN9, LONP1, LRP12, LRRC8B, LTBP1, LYN, MACC1, MACF1, MAML2, MAP1B, MAP3K5, MAP4, MAP4K5, MBNL1,
MBNL2, MBOAT2, MCM4, MCM7, MCPH1, MDN1, MED12, MED13L, MEIS2, METTL16, METTL8, MIER1, MKI67, MLLT10, MON2, MRPS18B, MRPS25, MRPS27, MSH2, MSI2, MSN, MTCH2, MTDH, MTHFD1L, MTRFR,
MUSK, MYADM, MYB, MYO16, MYO18B, MYO19, MYO3B, NAA25, NALF1, NCKAP1, NEDD4, NF1, NFE2L2, NFIA, NIBAN1, NKTR, NMT1, NMU, NOL10, NR3C1, NR6A1, NRDC, NSD1, NSRP1, NUFIP2,
NUP107, NUP205, NUP210, NUP214, NUSAP1, OGT, OPA3, P4HB, PA2G4, PARD3, PARD3B, PARP1, PCDH9, PCSK6, PDE3B, PDE4A, PDIA3, PEX14, PHACTR4, PHF14, PHF19, PICALM, PIK3CB, PLCL1, PMEPA1,
PNPT1, POFUT4, POLR1A, POLR1B, POT1, PPP1R9B, PPP2R2D, PPP2R5E, PPP4R1, PRELID2, PRKAR1B, PRKCA, PRKCB, PRKDC, PRR11, PSMA1, PSMB2, PSMD5, PTBP3, PTGES2, PTH2R, PTP4A2, PTPN7, PTPRB, PTPRC,
PTRH2, PUM1, RAB10, RAB11FIP1, RAB14, RAB27A, RAB3GAP1, RAB6A, RAD51B, RAP1B, RAPGEF1, RBBP4, RBM15, RBM33, RCC1L, RCSD1, RELN, RHAG, RHOH, RHOT1, RICTOR, RLF, RNF157, RNF213, RNGTT,
RORA, RPL13A, RPL19, RPL22, RPL23A, RPL30, RPN2, RPRD2, RPS6KA3, RREB1, RRP36, RSBN1L, RSF1, RSRC1, RUNX1, SACK1A, SAFB, SARS2, SATB2, SCAF4, SCARB1, SCFD1, SCFD2, SEC11A, SEC31A,
SEC61A1, SELENOF, SENP6, SERBP1, SETD5, SETX, SF3A3, SGCG, SGMS1, SIK3, SINHCAF, SLC11A2, SLC25A21, SLC31A1, SLC38A1, SLC39A11, SLC3A2, SLC6A6, SLC6A8, SLC7A11, SLMAP, SMARCC2, SMIM44, SMYD3, SND1,
SNX9, SON, SORCS1, SOS1, SOX6, SPTA1, SRGAP2, ST3GAL2, ST6GAL1, ST8SIA6, STAG2, STAT5A, STEAP1B, STIL, STRN3, STXBP5, SUSD1, TAC4, TAMM41, TANGO6, TAPBP, TBL1X, TBL1XR1, TCERG1, TCF12,
TCF3, TENT2, TET1, TET3, TEX10, TFDP2, TFPI, TFR2, TFRC, THOC2, TIMM17A, TLK1, TLK2, TMEM116, TMEM117, TMEM63A, TMPO, TNIK, TNPO2, TNPO3, TNRC18, TOP2A, TOX4, TPST2, TPX2,
TRAF3, TRIM27, TRPC4AP, TSEN2, TSPAN14, TTC17, TTC28, TUBB, TYW1, UBE2E1, UBE2K, UBE3C, UBN1, UBR5, UNC13D, USP20, USP24, USP3, USP32, UTP20, UTP4, UVRAG, VAPA, VARS1, VPS13B,
VPS54, VTI1A, WARS1, WASF2, WT1, WWC2, XPO1, XPO5, XPOT, XPR1, XYLB, YARS1, YWHAG, ZBTB38, ZCCHC7, ZDHHC14, ZEB2, ZFAND3, ZFPM2, ZMYM4, ZMYND8, ZNF146, ZNF292, ZNF638
